Gene set: Trex1 Spleenic B cells Knockout GSE77693
Species: Mus musculus
Database: Enrichr library RNA-Seq Disease Gene and Drug Signatures from GEO
Study: GSE77693
Set type: genes differentially expressed between conditions of a GEO RNA-seq study
Resource: http://www.ncbi.nlm.nih.gov/geo/

Up-regulated or higher (496):
4930523C07Rik, Rubcnl, 5031439G07Rik, Acly, Acp5, Acsf2, Acss1, Actb, Actg1, Add1, Add3, Adgre5, Aff3, Ago1, AI467606, Akr1a1, Akt1, Akt3, Aldh2, Aldoa, Anapc5, Ankrd11, Ankrd13a, Anp32b, Arglu1,
Arhgap17, Arhgap45, Arhgap9, Arhgdia, Arhgdib, Arhgef1, Arhgef18, Arhgef3, Arpc1b, Arpc2, Arpc4, Arpc5, Arpc5l, Atosa, Atp13a2, Atp2a3, Atp5f1a, Atp5f1b, Atp5mc2, Atp6ap1, Aup1, B3gnt2, B3gnt5, B3gnt8, B4galnt1,
Bag6, Blk, Bmf, Btla, Cactin, Calm3, Capns1, Capzb, Card11, Cat, Cbx7, Ccdc9, Ccni, Cd180, Cd19, Cd22, Cd37, Cd74, Cd79a, Cd79b, Cdc25b, Cdc37, Cdc42se1, Cdk11b, Cdk13,
Cenpb, Cfl1, Chst3, Cic, Ciita, Cirbp, Clec2i, Clta, Cmah, Cmtm6, Cnbp, Cnn2, Cnp, Colgalt1, Coro1a, Coro1b, Coro2a, Cotl1, Cpne1, Cpt1a, Crlf3, Cs, Csk, Csnk1g2, Ctbp1,
Ctdsp1, Ctdsp2, Ctsa, Ctsh, Ctso, Cyfip2, Prag1, Tmem131l, Dazap2, Dcaf8, Dctn2, Ddx17, Ddx39b, Ddx46, Ddx54, Dennd2d, Dennd3, Dgkz, Dmac2, Dnajc5, Dnm2, Dok3, Dtx1, Eef1a1, Eef1b2,
Eef1g, Eef2, Ehd4, Ehmt2, Eif3c, Eif3f, Eif4b, Ephx1, Esyt1, Ets1, Evl, Ewsr1, Ezr, Fam168b, Fam3c, Fau, Fbxl20, Fcer2a, Fcmr, Fermt3, Fkbp8, Fli1, Fmnl3, Foxp1, Fth1,
Ftl1, Fus, G3bp1, Gm28438, Gm2a, Gm5148, Gnai2, Gnas, Gng2, Got2, Gpcpd1, Gpd1l, Gpsm3, Gramd4, Grap, Grk6, Gsk3a, Gsn, H2-Aa, H2-Ab1, H2-DMa, H2-Eb1, H2-Oa, H2-Ob, H2az1,
H3f3a, H3f3b, Hcls1, Hdac7, Hdac9, Hdgf, Hip1r, Hipk1, Hmgb1, Hmgb2, Hnrnpa0, Hnrnpa1, Hnrnpa3, Hnrnpab, Hnrnpd, Hnrnpdl, Hnrnpf, Hnrnpk, Hnrnpl, Hnrnpul1, Hnrnpul2, Hsd17b8, Hvcn1, Id3, Ighd,
Ighg2c, Ighm, Iglc2, Iglc3, Ikzf1, Il17ra, Il21r, Il4ra, Ints4, Iqgap1, Irag2, Irf5, Itgal, Khdrbs1, Khsrp, Kif21b, Klf13, Klf2, Klhl6, Kmo, Kpnb1, Ktn1, Ldb1, Leng8, Lgmn,
Limd2, Lmnb1, Lmo2, Lrch4, Lrp10, Lsm4, Lsp1, Luc7l3, Ly6e, Macroh2a1, Man2a2, Map2k2, Map2k7, Map3k14, Map4k1, Map4k2, Map4k4, Mapkapk2, Maz, Mecp2, Mgat1, Mgrn1, Mical1, Mideas, Mknk2,
Morf4l1, Msn, mt-Co1, Mtss1, Mybbp1a, Myh9, Myl12b, Naca, Ncf2, Ncor2, Ndst1, Nedd9, Nek9, Neurl3, Niban3, Nono, Nop53, Nphs1, Npm1, Nucks1, Nucleolin, Nudcd3, Oaz1, Orai2, Os9,
Pabpc1, Pabpc4, Pabpn1, Pacs1, Parp1, Parvg, Pax5, Pbxip1, Pcif1, Pdcd4, Pecam1, Pfn1, Pink1, Pip4k2b, Pip5k1c, Pirb, Pitpnm1, Pkm, Plac8, Plcb2, Plcl2, Pnpla7, Pou2f2, Ppcdc, Ppia,
Ppp1ca, Ppp1cc, Ppp2r1a, Prkcd, Prrc2a, Psap, Ptbp1, Ptk2b, Ptp4a2, Ptp4a3, Ptpn6, Pxdc1, Pxk, Rab11b, Rabac1, Rabep2, Rac2, Rack1, Ralgps2, Rapgef4, Rassf5, Rbm3, Rbm38, Rcc2, Rcsd1,
Rexo1, Rftn1, Rhobtb2, Ripor2, Rnf10, Rnf157, Rnf167, Rnf44, Rpl10, Rpl10a, Rpl11, Rpl12, Rpl13, Rpl13a, Rpl14, Rpl15, Rpl18, Rpl19, Rpl21, Rpl22, Rpl22l1, Rpl23, Rpl23a, Rpl26, Rpl27,
Rpl27a, Rpl28, Rpl29, Rpl3, Rpl30, Rpl31, Rpl34, Rpl35, Rpl35a, Rpl36a, Rpl37rt, Rpl38, Rpl39, Rpl4, Rpl41, Rpl5, Rpl6, Rpl7, Rpl7a, Rpl8, Rpl9, Rplp0, Rplp1, Rplp2, Rps10,
Rps11, Rps13, Rps14, Rps15, Rps15a, Rps16, Rps16-ps2, Rps17, Rps18, Rps19, Rps2, Rps20, Rps21, Rps23, Rps24, Rps27, Rps28, Rps29, Rps3, Rps3a1, Rps5, Rps6, Rps7, Rps8, Rps9,
Rpsa, Rpsa-ps10, Rrp1, S1pr1, Sbf1, Sbk1, Scaf11, Sdha, Sell, Serf2, Serpinb1a, Sf3b2, Sgsh, Sh2b3, Sh3kbp1, Shisa5, Siglecg, Sipa1, Slc12a6, Slc14a1, Slc25a3, Slc25a37, Slc25a5, Slc43a2, Slc44a2,
Smap2, Smarca4, Smarcc2, Smim14, Snd1, Snn, Snrnp70, Snx5, Srebf2, Srpk3, Srsf5, St6gal1, Stat2, Sting1, Stk11ip, Stt3b, Sun2, Supt5, Swap70, Syf2, Tagln2, Tax1bp1, Tbc1d10c, Tbc1d17, Tcf3,
Tcof1, Tfeb, Tkt, Tln1, Tmed9, Tmem134, Tmem259, Tmod3, Tmsb10, Tnfrsf13b, Tnk2, Tnpo3, Topbp1, Tpm3, Tpt1, Traf3ip3, Treml2, Trex1, Ttc7, Ttyh3, Txndc5, Txnip, Uba52, Ubb, Ubc,
Ube2d2a, Ube2h, Ube2v1, Ublcp1, Ucp2, Usp5, Vars1, Vasp, Vps16, Wasf2, Wdfy4, Wdr6, Xab2, Xrn2, Xylt1, Ybx1, Ypel3, Zc3h4, Zfp512b, Zfp740, Zswim8

Down-regulated or lower (499):
Bltp1, 9930111J21Rik1, 9930111J21Rik2, Washc4, A630001G21Rik, Aak1, Abca1, Ablim1, AC149090, Acap1, Ago2, Ahctf1, Ahnak, Ahsa1, Ahsa2, Akap9, Akna, Ankhd1, Ankib1, Ankrd12, Ankrd44, Apc, Arap2, Arf6, Arfgef1,
Arhgap30, Ash1l, Atf7ip, Atm, Atp11c, Atp2a2, Atrx, B2m, Bank1, Baz1a, Baz1b, BC005537, BC017643, Bcl11a, Bcl3, Bclaf1, Birc6, Blnk, Bmp2k, Iglv1, Bod1l, Brwd1, Btg1, Btg2, Bzw1,
Sp140l2, C1galt1, Cacna1e, Cacybp, Calr, Camk2d, Canx, Caprin1, Cbl, Ccdc117, Ccnd2, Ccnl1, Ccnl2, Ccnt1, Ccnt2, Ccr6, Cct3, Cct4, Cct8, Cd164, Cd38, Cd52, Cd53, Cd55, Cd83,
Cdc42, Celf1, Celf2, Cep350, Cep85, Chd2, Chd3, Chd9, Chordc1, Chst10, Clcf1, Clk1, Cltc, Cmtr1, Cnot6l, Cntrl, Cpsf6, Cr2, Creb1, Crebrf, Csnk2a1, Csprs, Ctss, Cxcr4, Cxcr5,
Cybb, Cyld, Cytip, Nopchap1, Ddx3x, Ddx5, Dennd4a, Dennd4b, Dgkd, Dnaja1, Dnajb1, Dnajb11, Dnajc3, Dnajc7, Dock10, Dock11, Dock2, Dock8, Dtx3l, Dusp11, Dync1h1, Dynll1, Eif1, Eif4a2, Eif4g2,
Elk4, Ep300, Ero1b, Etnk1, Fam111a, Far1, Fcgr2b, Fgd4, Filip1l, Fkbp4, Fnbp1, Fryl, Fubp1, Fxr1, Gabbr1, Gbp7, Gdi2, Gga2, Gimap3, Gimap4, Gimap7, Gimap8, Gls, Gm10175, Gm10288,
Gm12918, Gm13722, Gm15542, Gm17131, Gm17132, Gvin3, GM28048, Gm29216, Gm37515, Zbed6, Gvin2, Gm42669, Gm42785, Gm42927, Gm45038, Gm45062, Gvin-ps6, Gm5641, Rps7-ps3, Gvin4, Gm9794, Gm9843, Gna13, Gpbp1, Gpr171,
Gpr174, Gpr183, Gprasp1, Gripap1, Gvin1, H2-D1, H2-DMb2, H2-K1, H2-Q10, H2-Q4, H2-Q5, H2-Q6, H2-Q7, H2-T22, Hectd1, Helz, Helz2, Herc1, Herc2, Hif1a, Hipk3, Hnrnpa2b1, Hnrnpc, Hnrnph1, Hnrnph3,
Hook3, Hsp90aa1, Hsp90ab1, Hsp90b1, Hspa4, Hspa5, Hspa8, Hspd1, Hspe1, Hsph1, Htt, Huwe1, Hyou1, Ifi203, Ifi30, Ifi47, Igha, Igkv6-15, Ikzf3, Il10ra, Il2rg, Il9r, Ino80d, Ipo7, Iqsec1,
Irf1, Irf8, Irgm1, Irgm2, Itgb1, Itgb7, Itpr2, Ivns1abp, Jak3, Jun, Kctd12, Kdm7a, Kmt2a, Kmt2c, Kmt2d, Kmt5b, Kpna4, Krit1, Lars2, Lcp1, Lmbrd1, Lnpep, Lpgat1, Lrrk2, Luc7l2,
Ly6d, Ly6a, Lyst, Macf1, Malt1, Man1a, Man2a1, Manf, Marf1, Mat2a, Mbnl1, Mcl1, Mdm4, Mdn1, Med12, Med13, Mef2d, Mga, Mllt6, Mndal, Mob1a, Morc3, Mpeg1, Ms4a1, Ms4a4c,
Ms4a6c, mt-Atp6, mt-Co2, mt-Co3, mt-Cytb, mt-Nd1, mt-Nd2, mt-Nd3, mt-Nd4, mt-Nd4l, mt-Nd5, Mtmr4, Mycbp2, N4bp2, Naa15, Nap1l1, Nbeal1, Nfat5, Nfatc3, Nfkb1, Nfkb2, Nipbl, Nktr, Nlrc5, Notch2,
Nr3c1, Nrdc, Nrros, Nsd1, Nufip2, Nup153, Nxf1, Ogt, Osbpl8, P2ry10, Pafah1b1, Pak2, Pan3, Papola, Parp14, Parp3, Pcf11, Pcm1, Pde3b, Pde4b, Pdia3, Pdia4, Pdia6, Pds5a, Phc3,
Phip, Picalm, Pikfyve, Plbd1, Plec, Plxnc1, Pnn, Pou2af1, Pou2f1, Ppp1r16b, Ppp2r5a, Prkar1a, Prkdc, Prpf4b, Prrc2c, Ptges3, Ptprc, Ptprj, Ifi213, Ifi209, Ranbp2, Rasgef1b, Rasgrp2, Rasgrp3, Rbbp6,
Rbm25, Rbm39, Rbm5, Rbm6, Rc3h1, Rel, Rest, Rfx7, Rnf213, Rock1, Rock2, Rpl10a-ps1, Rpl23a-ps3, Rpl27-ps3, Rpl28-ps1, Rpl39-ps1, Rprd2, Rps13-ps1, Rps15a-ps8, Rsbn1l, Rsrp1, Sacs, Safb2, Samd9l, Samhd1,
Satb1, Sbno1, Scai, Scd1, Selenot, Serpina3g, Sesn3, Setd2, Setx, Sfpq, Sik1, Skil, Slamf6, Slc25a19, Slc28a2, Slc38a2, Slc38a6, Slc4a7, Slfn2, Slfn5, Smchd1, Smcr8, Smg1, Soat1, Socs4,
Son, Sorl1, Sp110, Sp140, Sp3, Spag9, Spen, Sppl2a, Srcap, Srrm2, Srsf11, Srsf3, Srsf7, Ssh2, St13, St8sia4, Stag2, Stap1, Stat1, Stat3, Stat4, Stat6, Stip1, Stk17b, Stx16,
Syk, Tank, Taok1, Tap1, Tasor, Tasor2, Tcp1, Tgoln1, Tgtp2, Tlr7, Tmed5, Tmem106b, Tmem123, Tmem245, Tmem33, Tmem72, Tmsb4x, Tnks2, Tnrc6b, Tpm4, Tpr, Tpt1-ps3, Tra2a, Traf1, Traf3,
Trim12c, Trim25, Trim30a, Trim34a, Trim65, Trip12, Tsc22d3, Ttpal, Tut4, Ube2d3, Ube3a, Ubfd1, Ubn2, Ubqln1, Ubr4, Ugcg, Uhmk1, Usf3, Usp24, Usp34, Usp9x, Vcpip1, Vps13a, Vps13c, Vps13d,
Wapl, Wnk1, Xbp1, Xiap, Xpo1, Ythdc1, Ythdf3, Ywhah, Ywhaz, Zbtb18, Zbtb20, Zbtb37, Zbtb44, Zc3h11a, Zc3hav1, Zcchc2, Zfp36l1, Zfp36l2, Zfp488, Zfp871, Zfp950, Zkscan3, Zfp292, Zfp638
